Set: procainamide-2618
Species: Homo sapiens
Database: Harmonizome dataset CMAP Signatures of Differentially Expressed Genes for Small Molecules
Set type: small molecule perturbation
Association: gene-small molecule associations by differential expression of gene following small molecule perturbation
Measurement: gene expression by microarray

Increased expression (97):
ABCC3, ADGRB2, ALDH1L1, ALDOB, ANKLE2, AR, ARHGEF1, BAAT, BLTP1, BMP1, BPIFA1, BTG2, CA9, CASP4, CCDC40, CCDC57, CCDC87, CERS4, CHD5, CHRNE, CLPS, COL19A1, DAPK2, DOK1, FBLN1,
FCGR2A, FKBP8, FOXN2, GABBR2, GABRD, GCNT3, GGTLC2, H1-6, H3C6, HABP4, HDAC7, HLA-DPA1, HOXC5, HR, HUWE1, IFI6, IGFBP5, IL1B, INS, INSR, KIF25-AS1, LRRTM2, MARK4, MED31, MTERF4,
MYH4, MYL10, MYOF, MYRIP, NCF2, NCOA2, NEUROG2, NF1, NR5A2, OR1D2, OVGP1, PAK6, PAPPA2, PART1, PCOTH, PEX5, PLAC4, PLCL2, POMT2, POU5F1P3, PRB1, PRKG1, PVR, RAD54L2, RNASE2,
RNPEPL1, SAMD9, SCARF1, SEMA5A, SIGLEC8, SLC22A17, SLC28A1, SLC5A2, SLURP1, SNAPC5, SPINK2, SPTAN1, TAS2R4, TIGD6, TMEM47, TNC, TUBB7P, VAMP1, VASH2, WAS, WIPF1, WNT16

Decreased expression (100):
PLEKHO2, ALOX12P2, VPS4B, DHX35, NDE1, PPIP5K1, TRABD, LY6G6C, MFSD11, RASSF1, SPSB1, GMEB1, ATP11B, ANXA1, LIN7A, SLC35C1, ZNF586, GNL3LP1, ATAD3A, PDIA3, CUL9, COX6A2, VPS37B, ZNF74, PHC1,
TXLNG, MFAP2, SLC46A3, PIGH, MC1R, TMEM62, FBXO31, ETAA1, BBC3, SMPD2, EFNA3, CBR1, OR7E47P, GUF1, GLI3, TSPYL2, NABP2, TRIM25, NOTCH1, HIRA, LAMB2, PLEK2, CCDC25, ABLIM3, COL9A2,
ERN2, MBTPS2, KLHL26, STBD1, HOXC10, NSMF, TGFBI, SUV39H1, ZNF219, MAP9, TUBA3C, IL15RA, DCAF16, ZNF226, ATP8B2, SLC36A1, GARRE1, MANEA, ASB9, SLC25A22, NPL, CEMIP2, ENTPD7, FKBP5, IGFLR1,
PADI1, ARHGAP5, NHLRC2, GNL2, VWA1, ARFGAP3, TUT7, ANKZF1, IGFBP6, CLDN15, GIT1, SUZ12P1, ERMAP, LZTFL1, APPL2, ZNF510, SKA1, ARRB1, PLEKHB1, FAAP24, GATA6, MUM1, LINS1, NEK4, PLEKHM2
